# K562 MEPREDNISONE 100NM 24H

Organism: Homo sapiens
Source: Enrichr library Sciplex Drug Perturbation Signatures 2025
Set type: genes differentially expressed after treatment with a drug or compound
Resource: https://jaspar.elixir.no/

Up-regulated or higher (498):
ACAD10, ACADVL, ACTG1, ACTN1, ADAM10, ADAMTS6, ADGRB3, ADGRE5, ADNP, AHCYL1, ALDH1A2, ANAPC16, ANK3, ANKIB1, AP2A1, AP2B1, APPBP2, ARHGAP18, ARHGEF12, ARID1A, ARID3A, ARID4B, ARPC2, ASCC2, ASPH,
ASXL1, ATAD2, ATAD3B, ATF5, ATP1A4, ATP5F1A, ATP6V0A1, ATPAF1, BACH2, BAZ1B, BCAP29, BCAT1, BCL2L13, BFAR, BRCA1, BRIP1, C1QBP, CALR, CALU, CARNMT1, CCDC91, CCNG1, CCNI, CCT2, CCT4,
CD151, CD164, CD63, CD81, CDC37, CDC45, CDCP1, CDK5RAP2, CDKAL1, CEP350, CHD4, CMC4, CNOT10, COA1, COA7, COPA, COX5B, COX6A1, COX7A2L, COX7C, COX8A, CREB1, CREG1, CREM, CRK,
CTCF, CTNNA1, CTR9, CTSC, CYTH1, DARS1, DBF4, DCAF7, DCBLD2, DDIT4, DEK, DENND4A, DENND5A, DENND6A, DERL1, DHCR7, DIAPH3, DLG5, DLGAP4, DNAAF9, DNAJC5, DNAJC6, DNAJC7, DNMT1, DNTTIP2,
DOCK2, DSCAM, DYNLL1, EEF2, EIF3A, EIF3B, EIF3D, EIF4EBP1, EIF4G2, EIF5B, ELOVL6, ELP4, EMP3, ENO1, ENOSF1, EPB41L2, EPS15, ESYT2, ETF1, ETFA, EXOC4, EXOC6, EZR, FAM13A, FAM177A1,
FAM178B, FAM78A, FASN, FBXL13, FGGY, FLNA, FLNB, FLNC, FNDC3B, FSCN1, FTH1, FTL, G3BP2, GABPB2, GALK2, GANAB, GAPDH, GATAD2B, GDF15, GFOD1, GLCCI1, GLG1, GLS2, GLUL, GNAI3,
GNB1, GNGT1, GNL3L, GON4L, GPBP1, GPHRA, GPR107, GPR75-ASB3, GRB10, GRIN2D, GSE1, GTF3C1, H3-3B, HBG1, HBS1L, HDLBP, HELZ, HLA-E, HMGCS1, HOOK3, HSP90AB1, HSP90B1, HSPA5, IARS1, IDE,
IGF2R, INSIG1, INVS, IP6K1, IQGAP1, IST1, ITGA5, ITGB1, JMJD1C, KCMF1, KCNQ5, KDELR1, KIF15, KIF20B, KIF2A, KIF5B, KLHL22, KLHL23, KMT2A, KPNB1, KRT19, LARP4, LARP4B, LASP1, LBR,
LCLAT1, LCOR, LDLR, LIMS1, LMAN1, LOC112694756, LRBA, LRCH1, LRCH3, LRIF1, LRPPRC, LSM14A, LUC7L2, MACC1, MACF1, MACO1, MACROD1, MAP1B, MAP2K5, MARCHF6, MARK2, MAVS, MCM3AP, MDK, MED14,
MEF2C, MFGE8, MFSD12, MGAT5, MICU2, MKI67, MLEC, MLXIP, MMS22L, MND1, MORC2, MORF4L1, MRE11, MRPL13, MRPL52, MRPS5, MTCH2, MTDH, MTHFD1L, MTOR, MUSK, MYCBP2, MYO3B, NAMPT, NARS1,
NDUFV1, NEDD4L, NELFCD, NEMP1, NFAT5, NFE2L1, NFIA, NFX1, NGLY1, NIBAN1, NLK, NOL10, NQO1, NR1H3, NR2F2, NSD2, NUCB1, NUCKS1, NUP153, NUP214, OAZ1, OXR1, OXSR1, P2RX1, P4HA1,
PABPC1, PARD3B, PBRM1, PCDHB16, PCED1B, PCMT1, PCNA, PDIA3, PDIA6, PFN1, PHF14, PHGDH, PHIP, PHKB, PICALM, PIEZO1, PIGL, PIGU, PIKFYVE, PKM, PKN1, PKP4, PLIN2, PLIN3, POLA2,
POLR2H, POTEF, POU2F1, PPCDC, PPFIA1, PPIL2, PPM1G, PPP1R9B, PPP2CB, PPP2R5C, PPP3CA, PPP3CC, PRAME, PRCC, PRELID2, PRKAR1B, PRKAR2A, PRKAR2B, PRKCSH, PRKRIP1, PRRC2C, PSMD5, PTGER3, PTGES2, PTGES3,
PTK2B, PTP4A2, QKI, RAB12, RABEP1, RAD23A, RAD51B, RAI14, RAN, RARS2, RB1CC1, RBBP6, RBL1, RBM15, RBM6, REPS1, RHAG, RNASET2, RNF24, RPAP2, RPL10A, RPL15, RPL19, RPL23, RPL23A,
RPL28, RPL31, RPL32, RPL37, RPL37A, RPL4, RPL5, RPL7A, RPL7L1, RPL8, RPL9, RPLP0, RPLP1, RPLP2, RPN1, RPN2, RPRD2, RPS11, RPS13, RPS14, RPS18, RPS2, RPS21, RPS23, RPS27,
RPS3, RPS6, RPS8, RPSA, RRAS2, RTN4, SBNO1, SCD, SEC13, SERP1, SERPINA2, SF3A3, SFTPA2, SFXN1, SLC1A5, SLC25A16, SLC2A1, SLC2A3, SLC30A5, SLC30A9, SLC38A2, SLC6A8, SLMAP, SMARCC2, SMG6,
SNRPB, SNRPD3, SNX29, SORBS1, SORT1, SPAG9, SPTBN1, SPTLC2, SQSTM1, SRRM2, SSBP3, SSR2, ST3GAL2, STARD7, STAT5B, STEAP1B, STRN3, SUPT16H, SUPT3H, SUSD1, SYPL1, SZT2, TARBP1, TARS1, TATDN1,
TBC1D5, TBCD, TBL1XR1, TCERG1, TCF3, TCP11L1, TFRC, TGFB1, TGOLN2, THRAP3, TIAM2, TKT, TLE5, TLK1, TLK2, TLN1, TMBIM6, TMED3, TMEM131, TMEM161A, TMEM245, TMEM63A, TNFRSF10B, TNKS, TOP1,
TOP6BL, TPI1, TPM4, TPST2, TRAF3, TRAPPC9, TRIM27, TRPV2, TSEN2, TTC28, TTC3, TTF1, TUBA1B, TWSG1, TXNDC11, TXNIP, TYW1, U2SURP, UBAC1, UBAP2, UBB, UBC, UBE2R2, UBR4, UBR5,
UBTF, USP37, VMP1, VPS13C, VPS39, VPS72, VWDE, WBP2, WDR45, WWOX, XIAP, XPO1, XYLB, YTHDF3, YWHAE, ZBTB7A, ZEB2, ZFYVE9, ZNF251, ZNF500, ZNF652, ZNF678, ZRANB3

Down-regulated or lower (499):
AAK1, ABCB7, ABCB9, ABCC4, ABHD2, ABHD5, ABI1, ABL1, ABL2, ACBD6, ACO2, ADAMTS3, AFF1, AFF4, AFTPH, AGAP1, AGK, AGPAT3, AHNAK, AKR1A1, ALPK1, AMBRA1, ANK1, ANKRD11, ANLN,
ANP32B, AP1G1, AP3M1, ARB2A, ARF1, ARFGAP3, ARHGAP24, ARID2, ARL15, ARPC5L, ASAP1, ASH1L, ASPM, ASXL2, ATF7IP2, ATG7, ATP11A, ATP2B1, ATP6V0A2, ATRX, ATXN2, AVL9, BAZ2B, BBX, BCOR,
BCR, BICD1, BICRAL, BMPR1A, BMPR2, BNIP3L, BRAF, BTNL9, BUD23, C2CD3, CA8, CAB39, CASP8AP2, CAVIN1, CCDC14, CCNL2, CD2AP, CDC14A, CDC27, CDC42SE2, CDC73, CDK13, CDK6, CDR2, CEBPZ,
CENPK, CEP85L, CERS6, CERT1, CFAP20DC, CLTC, CMBL, CMTM4, CNTRL, COASY, COMT, CORO1C, COTL1, CPED1, CRADD, CREB3L2, CRPPA, CRTC1, CSMD1, CSNK1A1, CSTF3, CTIF, CUL2, CUL5, CWC27,
CYREN, DCP1A, DCUN1D2, DDX17, DENND1A, DENND4C, DFFA, DGKZ, DHX36, DHX9, DIDO1, DIP2B, DLGAP3, DNAJB6, DNAJC1, DNAJC2, DRC8, DSG2, DST, DSTYK, ECD, ECPAS, EEF2K, EHBP1, EIF2AK1,
EIF2B3, EIF2S3, EIF3E, EIF3H, EIF3M, EIF4G3, ELF4, EP400, EPB41, EPHB6, ERP44, ESD, ETV6, EVL, FAF2, FAM193A, FAM20B, FAM234A, FBXO11, FBXO17, FBXW7, FCHO2, FDFT1, FDPS, FHIT,
FKBP15, FLOT1, FLVCR1, FOXK2, FOXO3, FOXP1, FUBP1, FYCO1, GAB2, GABPB1, GABRG3, GAK, GALNT5, GART, GCFC2, GDA, GDNF, GFM2, GIGYF2, GLMN, GOLGA4, GOLM2, GPC5, GSTK1, GTF2E2,
H2AZ2, HADHA, HBA1, HBE1, HDAC8, HEATR5B, HERC2, HIBCH, HLCS, HLTF, HNRNPD, HPCAL1, HS3ST3A1, HSPA4, HSPA4L, IBTK, IMMP1L, IMMP2L, INCENP, INTS6, IPO7, ITFG1, ITFG2, ITGA2B, JAK2,
JARID2, JUP, KAT6B, KATNBL1, KDM1B, KDM2A, KDM3B, KDM4B, KDM5B, KHDC1, KHDRBS1, KIF21A, KIF2C, KLHDC10, KLHDC4, KLHL20, KLHL8, KMT2C, KMT2E, KNL1, KPNA4, KRIT1, KRT8, KYAT1, LARGE1,
LARP1B, LARS2, LATS1, LONP1, LRP5, LRRC8B, LUZP1, LYN, MAML2, MAN1A2, MAP3K3, MAP4, MAPK1, MARCHF3, MAST4, MBD5, MBNL1, MBOAT7, MBTD1, MCCC2, MCEE, MCM9, MED13L, MEIOB, METTL15,
MICU1, MIPOL1, MKLN1, MLLT10, MOB3B, MON2, MPZL1, MSH3, MSI2, MTFR1, MYO18B, N4BP2L2, NAP1L1, NBEAL1, NCKAP1, NCOA6, NDE1, NDUFS4, NEU3, NF1, NFE2, NIPSNAP2, NKTR, NME7, NPAT,
NR6A1, NRIP1, NSA2, NSMAF, NSMCE2, NT5C2, NT5DC3, NUDCD1, NUFIP2, NUMB, NUP58, NUP98, NUSAP1, NVL, ODF2, OFD1, OGDH, OGT, ORC3, OSBPL8, PABPC4, PARN, PARVB, PCDH9, PCMTD1,
PDIA5, PDLIM5, PDXK, PHLPP1, PIGK, PLD3, PLEKHA5, PLIN4, PMEPA1, PNPT1, POLE2, POLG2, POLH, POLK, POM121C, PPIP5K2, PPP4R1, PPP6R2, PPP6R3, PRKCA, PRKCB, PRKCI, PRMT3, PROC, PRPF38B,
PRPF40A, PRR14L, PSMD14, PSME3IP1, PSPC1, PTBP2, PTPN4, PUM1, PXDN, RAB11FIP1, RAB21, RAB7A, RANBP9, RAP1A, RAP1GDS1, RAPGEF2, RASSF3, RBFOX2, RBM26, RBM3, RBMX, RC3H1, REV3L, RFX2, RFX7,
RHEB, RHOBTB3, RHOT1, RIPOR3, RMND1, RNASE3, RNF111, RNF216, RNGTT, RORA, RPF2, RPL36A, RPRD1B, RPS16, RPS6KC1, RRM1, RSBN1L, RTL10, SAPCD2, SBF2, SCAF8, SCAND3, SCARB1, SCFD2, SCN9A,
SCYL2, SDHAF3, SEC14L1, SEC31A, SEH1L, SENP5, SETD2, SF3B2, SGMS1, SIK2, SIPA1L1, SIPA1L3, SIRT2, SLC25A12, SLC6A6, SLC9A1, SLCO2B1, SMARCA4, SMARCC1, SMG1, SMIM44, SMYD3, SND1, SNX14, SNX25,
SOD2, SPG11, SPPL3, SPRED2, SREBF2, SRGAP2, SRPK2, SRSF7, SSH2, SSR1, SSX2IP, STIM2, STON2, STRN, STT3B, STYXL1, SYDE2, TAC4, TANGO6, TAOK1, TBC1D4, TBCE, TCF12, TENM1, TET1,
TFCP2, TIAL1, TICRR, TMC6, TMCC1, TNFRSF10A, TNIK, TNPO1, TNRC6A, TNRC6B, TOP2B, TOPBP1, TRAPPC8, TRMU, TRPS1, TRRAP, TXNDC16, TXNRD2, TYW1B, UBA2, UBAC2, UBE2D2, UBE2E1, UBE2J2, UBE2K,
UBE2L3, UBE2O, UBE3A, UBE3C, UBR3, UCHL5, UGGT1, UGGT2, USP15, USP25, USP34, UTP14C, UTP20, UTP6, VAV1, VCL, VDAC1, VPS13A, VPS13B, VPS26A, VRK1, WAC, WDFY2, WDR43, WDR70,
WWC2, XPOT, XPR1, XRCC2, XRN2, YES1, YY1AP1, ZBTB38, ZC3HAV1, ZCCHC7, ZER1, ZFAND3, ZFPM2, ZFR, ZMIZ1, ZNF124, ZNF207, ZNF292, ZNF518A, ZNF562, ZNF789, ZNF846, ZRANB2, ZYG11A
